Pexidartinib (hydrochloride)_AsPC-1
Homo sapiens, Harmonizome dataset Tahoe Therapeutics Tahoe 100M Perturbation Atlas

Pexidartinib (hydrochloride) perturbation in AsPC-1 cell line (Tahoe Therapeutics)

Set type: drug perturbation
Association: gene-drug perturbation associations by differential expression of gene following drug perturbation
Measurement: gene expression by RNA-seq

Increased expression (100):
- NDRG1 (N-myc downstream regulated 1)
- FLNB (filamin B)
- MUC17 (mucin 17, cell surface associated)
- EFNA5 (ephrin A5)
- ITGA6 (integrin subunit alpha 6)
- EGFR (epidermal growth factor receptor)
- MBOAT2 (membrane bound glycerophospholipid O-acyltransferase 2)
- VCAN (versican)
- ESYT2 (extended synaptotagmin 2)
- BNIP3L (BCL2 interacting protein 3 like)
- PSD3 (pleckstrin and Sec7 domain containing 3)
- RCOR1 (REST corepressor 1)
- GRB10 (growth factor receptor bound protein 10)
- IGFBP3 (insulin like growth factor binding protein 3)
- RAPH1 (Ras association (RalGDS/AF-6) and pleckstrin homology domains 1)
- ERRFI1 (ERBB receptor feedback inhibitor 1)
- SLC2A1 (solute carrier family 2 member 1)
- STK39 (serine/threonine kinase 39)
- ITPR3 (inositol 1,4,5-trisphosphate receptor type 3)
- CEACAM1 (CEA cell adhesion molecule 1)
- SPTBN1 (spectrin beta, non-erythrocytic 1)
- SLK (STE20 like kinase)
- ITPRID2 (ITPR interacting domain containing 2)
- SLC2A13 (solute carrier family 2 member 13)
- UBA6 (ubiquitin like modifier activating enzyme 6)
- TGM2 (transglutaminase 2)
- CD59 (CD59 molecule (CD59 blood group))
- DOCK5 (dedicator of cytokinesis 5)
- FNDC3B (fibronectin type III domain containing 3B)
- GLS2 (glutaminase 2)
- AKAP13 (A-kinase anchoring protein 13)
- CHST11 (carbohydrate sulfotransferase 11)
- NFAT5 (nuclear factor of activated T cells 5)
- LDHA (lactate dehydrogenase A)
- FAM13A (family with sequence similarity 13 member A)
- CDH17 (cadherin 17)
- ATP2B4 (ATPase plasma membrane Ca2+ transporting 4)
- PRELID2 (PRELI domain containing 2)
- KIRREL1 (kirre like nephrin family adhesion molecule 1)
- PLEKHA1 (pleckstrin homology domain containing A1)
- PICALM (phosphatidylinositol binding clathrin assembly protein)
- EEF2 (eukaryotic translation elongation factor 2)
- MSN (moesin)
- CAPRIN2 (caprin family member 2)
- UACA (uveal autoantigen with coiled-coil domains and ankyrin repeats)
- PRSS3 (serine protease 3)
- GBE1 (1,4-alpha-glucan branching enzyme 1)
- KCNK1 (potassium two pore domain channel subfamily K member 1)
- TCF7L2 (transcription factor 7 like 2)
- PCBP2 (poly(rC) binding protein 2)
- CTBP2 (C-terminal binding protein 2)
- FOXO1 (forkhead box O1)
- DSPP (dentin sialophosphoprotein)
- ITGA2 (integrin subunit alpha 2)
- DIAPH2 (diaphanous related formin 2)
- CITED2 (Cbp/p300 interacting transactivator with ED-rich tail 2)
- RALGPS2 (Ral GEF with PH domain and SH3 binding motif 2)
- ARRDC3 (arrestin domain containing 3)
- PCSK5 (proprotein convertase subtilisin/kexin type 5)
- MAP4K4 (mitogen-activated protein kinase kinase kinase kinase 4)
- SEMA3B (semaphorin 3B)
- SULF2 (sulfatase 2)
- DCBLD2 (discoidin, CUB and LCCL domain containing 2)
- DPY19L1 (dpy-19 like C-mannosyltransferase 1)
- CYP3A5 (cytochrome P450 family 3 subfamily A member 5)
- MYH9 (myosin heavy chain 9)
- MACF1 (microtubule actin crosslinking factor 1)
- SLC38A2 (solute carrier family 38 member 2)
- ARHGAP42 (Rho GTPase activating protein 42)
- OXSR1 (oxidative stress responsive kinase 1)
- ERBIN (erbb2 interacting protein)
- DPYSL2 (dihydropyrimidinase like 2)
- YWHAZ (tyrosine 3-monooxygenase/tryptophan 5-monooxygenase activation protein zeta)
- NPAS2 (neuronal PAS domain protein 2)
- SLC35F3 (solute carrier family 35 member F3)
- KCMF1 (potassium channel modulatory factor 1)
- FMNL2 (formin like 2)
- PIP4K2A (phosphatidylinositol-5-phosphate 4-kinase type 2 alpha)
- TRIB1 (tribbles pseudokinase 1)
- RHOF (ras homolog family member F, filopodia associated)
- ASAP2 (ArfGAP with SH3 domain, ankyrin repeat and PH domain 2)
- KIF16B (kinesin family member 16B)
- ASAP1 (ArfGAP with SH3 domain, ankyrin repeat and PH domain 1)
- KIAA0040 (KIAA0040)
- SLC35F5 (solute carrier family 35 member F5)
- GPRC5A (G protein-coupled receptor class C group 5 member A)
- LAMC2 (laminin subunit gamma 2)
- NECTIN1 (nectin cell adhesion molecule 1)
- OSMR (oncostatin M receptor)
- EFNB2 (ephrin B2)
- FLNA (filamin A)
- LAMA4 (laminin subunit alpha 4)
- KLF7 (KLF transcription factor 7)
- CAMK2D (calcium/calmodulin dependent protein kinase II delta)
- MPRIP (myosin phosphatase Rho interacting protein)
- PITPNC1 (phosphatidylinositol transfer protein cytoplasmic 1)
- FA2H (fatty acid 2-hydroxylase)
- TSC22D2 (TSC22 domain family member 2)
- ARHGEF2 (Rho/Rac guanine nucleotide exchange factor 2)
- MAML2 (mastermind like transcriptional coactivator 2)

Decreased expression (100):
TMSB10, PTMA, TPT1, HSPA5, AHNAK, VIM, GAPDH, S100A10, LAMB3, HSP90B1, ARPC1B, LMTK2, RPL12, TM4SF1, ACTG1, SQSTM1, RPL8, S100A6, RPS27A, CALM2, SDC4, RAB1A, RPS8, FTL, RPLP1,
RPS21, RPS6, RPS13, RPL31, RPS24, TXNRD1, RRBP1, ARPC1A, CANX, HNRNPA2B1, KRT18, HSP90AA1, TAX1BP1, EIF1, HNRNPU, TRA2A, RAD21, RPLP2, RPL34, S100A4, IER3, ANXA2, RPL37A, RPL35A, H1-0,
GCC2, RPL23, NAP1L1, TMSB4X, RSL1D1, RPL26, TOP1, ARPC2, RPL36A, PPP2R2A, DNAJA1, STAU1, CHCHD2, RPS25, HDLBP, EPCAM, UBC, HSP90AB1, KRT8, RBM39, MYL12B, GNAS, NOP58, RPL11, RPL27A,
KLK10, OGA, RPL7A, B2M, RPS14, RPS19, NAMPT, BZW1, RPL9, GARS1, ARID4B, GOLGA4, WASF2, CD2AP, CELF1, RPS23, RPS20, PRRC2C, RAB7A, PTK2, ASPH, RPL37, MYL12A, OLA1, GNB1
